Organism: Homo sapiens
Source: KnockTF
Method: differential expression after knockdown or knockout of a transcription factor or cofactor; direction is not given

Most changed genes, in the source's order (500):
FAM41C, ARHGEF4, ABCG2, WNT11, ANKK1, DGKG, LHB, PGM1, CTRC, DDI2, TMC1, ACTC1, MAGEA9, ACOX2, DPEP1, CABP7, IL2RA, PLEKHB1, PTGER4, ALKAL2, CYP1A1, HAVCR2, PYY2, BICDL2, FOXD4L5,
OR4F21, FAIM2, STAT4, PRSS22, HSPB8, ARMH1, CEBPE, NKD1, TRPM8, KIRREL3, ABCC2, RUNX1T1, C1QL1, METTL27, KCNK7, SEMA3C, LAMA4, AKR1B10, CYP27A1, DBIL5P2, GLRA1, DNAJC5G, ANTXRL, TRIM60, RGS11,
CHST7, TMEFF1, OTOA, CALY, CNDP1, AQP7, NR5A1, GATA3, LEFTY2, LRRC19, CATSPER4, ITGA6, S1PR3, TGFA, PLD4, PPP1R3A, CFAP276, CRTAC1, SLC16A11, RNF222, SPACA3, GPR143, USHBP1, PLPP1, DPYD,
ANKRD44, ENDOU, NEU4, ADAMTS2, SPTBN5, LINC02393, LOC388242, LHX1, SRPX2, SLC5A5, TNFRSF11A, NIBAN3, ETNK2, UGT2B7, GNG2, LY6G6D, KLK14, ARHGEF37, TAFA3, MEFV, TMEM212, HLA-L, ENPP6, ST3GAL6, MFAP2,
CABP1, VSIG8, MYBPC1, MYBPC2, DTX1, NPR1, C11orf16, CALR3, H1-1, ARHGEF15, KCNH3, TEKTIP1, MRO, ARSI, LOC440700, CNFN, CP, FAM180A, FAM163A, PTCHD3, CD4, ANO2, CD209, SLC28A1, FAT3,
ZNF793, ELAVL3, RASAL3, MGAM, PLLP, RASAL1, F7, CRYGN, CFAP95, IGFBP2, SHROOM3, RHEX, SYT1, PHOSPHO1, FNDC8, MMP13, PROK1, CDK5R2, ABCG4, RPL13AP20, IL4I1, SPATA21, NMB, SLC67A1-AS, ZNF382,
SNORA71B, ARHGEF10L, OLFM3, CRISPLD1, HNF1A, CPM, AFAP1L2, SELP, LRRN1, ZDHHC22, KLK7, CCR9, CTAGE11P, RAD51AP2, COL23A1, WWC1, PRKCG, ABCG1, F2RL1, OR2T8, PRSS55, C5orf47, LCN15, PLSCR2, RASL10A,
CBY3, NTN3, DQX1, NEBL, CDYL2, OBP2A, NXNL2, HORMAD1, SORL1, HAL, PGM5, RBMXL2, ADAMTS18, PLA2G2D, CLDN5, COX7A1, PDLIM3, CXorf58, ZIC4, FCN3, MIA, CGN, LY75, SIDT1, IGSF9B,
CHGB, SEC14L3, CACNG7, APOA1, GRIA2, UNC45B, SLC9A9, PCDHA2, CRIP1, CCL22, ZNF827, SH2D1A, ZNF488, WNT2, IL17RD, PRR15L, EVPL, COL22A1, HOTAIR, RAPGEF4, MFNG, ATP4A, SPNS3, VNN2, HAS1,
PPP1R1B, CARNS1, RNASE4, DPYS, GRIA4, CAMK2N2, TNFAIP6, CNMD, DPPA2, HTR1D, LRRC17, ZFHX2, AMN, NBEA, CMTM2, SAG, DRD2, LOC338963, DUSP15, DNM1P35, MYO1H, WDR38, ZBTB32, SHBG, PLXDC1,
VSIG2, PRR25, ALDH3B2, MAGED4B, RBP1, DMRTC2, DNAH2, C9orf152, UPB1, JAG1, MOGAT3, PLPPR4, FGF7, DCDC2, KCNE4, ACMSD, CLDN14, PROK2, WEE2, PCDHA3, LAMC3, SMO, ESYT3, SGSM1, FADS6,
ADAM32, LYPD5, ALDH3A2, CYP2W1, PTPRE, SYNGR4, LGSN, EML6, C19orf33, RSPH10B, WNT4, SUSD5, LILRB4, TMEM63C, PEDS1-UBE2V1, CNTNAP4, DAB2IP, SUSD2, BTNL2, DTX4, COL8A2, TNFRSF4, GPR20, PRSS36, MLPH,
ABHD12B, CLEC18A, RAPH1, SPP1, CCL25, ZDHHC1, OR1F2P, TNFSF12-TNFSF13, P2RX2, CHRM3, DEMA1, POM121L9P, TTC9B, SLC16A8, SPATA8, PRDM16, ADRB1, LMO3, PTPN3, CACNG4, CPB2, ECM2, NPR3, AADAC, SERPINA10,
FGF19, PEX11A, NPNT, NIPAL4, CIROZ, CFAP96, LOC93432, FOXC1, KCNN3, NLGN4X, PLEKHG5, HAP1, RIMKLA, SLC35F1, YWHAH-AS1, FIBCD1, MARVELD3, SOX13, ZNF135, UGT1A9, LOC221122, ITGA10, PSD3, HPD, COL4A3,
MATN2, DNAH11, GZMB, SLC39A5, BCHE, PEX39, TMPRSS3, FGF8, SCAMP5, CALD1, PRAP1, GNAT2, SATB1, CAPN8, APCDD1L, GALNTL5, GALNT3, A2M, TCL1A, SLC17A2, MAL2, ADARB2, TEKT2, SPACA4, EYA4,
LAMA2, PDZD9, TGFBI, C12orf75, LOC283038, RGS9, TRIML2, TRIM54, LDB3, TTLL9, MTUS2, TMEFF2, COL16A1, RAB19, IGF2, SH2D5, ZNF667, TNS4, PDE7B, FFAR3, KLRC3, CRIP2, MTTP, TTYH1, FBXO16,
LOC100240735, PPARG, CIMIP5, MCHR1, NFAM1, NPW, PDE6B, HCK, CD300LG, PLN, IQSEC3, CAMK2D, USP50, HPCA, CRB1, HRH1, SHD, NINL, GRIA3, LIF, ZNF345, ITGB7, XPNPEP2, UGT2B15, SLC13A5,
SLC22A17, SYNE1, SEMA3E, PGLYRP3, ZNF286B, TIMP2, SPO11, AFM, MPP4, RASD2, AMOT, CPA4, HOOK1, COL8A1, SFRP2, TTBK1, DOCK5, DOCK1, SORBS2, COLEC12, IL24, ZNF503, ZC3H11D, NKX3-1, CCDC110,
GAS1, SLC35D3, LCN12, PCDH18, DTHD1, CLEC9A, LRRC10, ZNF492, PNMA2, INMT, LOC283299, NKAIN1, HSD17B7P2, TECTA, CADPS, RANBP3L, CXXC4, PCSK1, TFDP3, SRL, PDGFRB, FOXJ1, PIK3R5, A1CF, PTPRN2,
NMNAT2, DTX3, CCDC87, POU3F1, GBP7, LOC339807, NRXN2, FGD4, ACOXL, FLACC1, ENPP1, MAP4K1, USP13, RNF144B, HCST, IL13RA2, TLR9, HLF, EBF1, CALHM6, EMILIN3, TAC4, PPP1R1C, CLDN22, HLA-A

Perturbed factor: E2F4 (DataSet_02_200)
